Gene set: 24hr perhexiline
Species: Rattus norvegicus
Database: Enrichr library TG GATES 2020
Set type: genes differentially expressed in rat or human cells and tissues after a compound
Resource: https://toxico.nibiohn.go.jp/english/

Genes (136):
- Mx2 (MX dynamin like GTPase 2)
- Thoc5 (THO complex subunit 5)
- Hyls1 (HYLS1, centriolar and ciliogenesis associated)
- Parp14 (poly (ADP-ribose) polymerase family, member 14)
- Pla2g12a (phospholipase A2, group XIIA)
- Fam111a (FAM111 trypsin like peptidase A)
- Ppp1r9b (protein phosphatase 1, regulatory subunit 9B)
- Tkfc (triokinase and FMN cyclase)
- Fig4 (FIG4 phosphoinositide 5-phosphatase)
- Slco1a4 (solute carrier organic anion transporter family, member 1a4)
- Mt2 (metallothionein 2)
- Micu2 (mitochondrial calcium uptake 2)
- Fgf1 (fibroblast growth factor 1)
- Plcxd2 (phosphatidylinositol-specific phospholipase C, X domain containing 2)
- Ppp2r5e (protein phosphatase 2 regulatory subunit B', epsilon)
- Proser2 (proline and serine rich 2)
- ALDR5
- Nusap1 (nucleolar and spindle associated protein 1)
- Gpcpd1 (glycerophosphocholine phosphodiesterase 1)
- Acox2 (acyl-CoA oxidase 2)
- Inhba (inhibin subunit beta A)
- Rbl1 (RB transcriptional corepressor like 1)
- Asf1b (anti-silencing function 1B histone chaperone)
- E2f2 (E2F transcription factor 2)
- Sgk1 (serum/glucocorticoid regulated kinase 1)
- Tom1l2 (target of myb1 like 2 membrane trafficking protein)
- Fasn (fatty acid synthase)
- Evc (EvC ciliary complex subunit 1)
- Mmp10 (matrix metallopeptidase 10)
- Pdp2 (pyruvate dehydrogenase phosphatase catalytic subunit 2)
- Herpud1 (homocysteine inducible ER protein with ubiquitin like domain 1)
- Slc39a10 (solute carrier family 39 member 10)
- Eif4ebp3 (eukaryotic translation initiation factor 4E binding protein 3)
- Tceal1 (transcription elongation factor A like 1)
- Cyp17a1 (cytochrome P450, family 17, subfamily a, polypeptide 1)
- Slc25a32 (solute carrier family 25 member 32)
- Tmem252 (transmembrane protein 252)
- Dhx58 (DEXH-box helicase 58)
- Agxt2 (alanine-glyoxylate aminotransferase 2)
- Acsl5 (acyl-CoA synthetase long-chain family member 5)
- Pgam5 (PGAM family member 5, mitochondrial serine/threonine protein phosphatase)
- Arhgap11a (Rho GTPase activating protein 11A)
- Actg1 (actin, gamma 1)
- Tmcc2 (transmembrane and coiled-coil domain family 2)
- Irf1 (interferon regulatory factor 1)
- Ednra (endothelin receptor type A)
- H6pd (hexose-6-phosphate dehydrogenase (glucose 1-dehydrogenase))
- Tubb6 (tubulin, beta 6 class V)
- Dixdc1 (DIX domain containing 1)
- Sri (sorcin)
- Filip1l (filamin A interacting protein 1-like)
- Ets2 (ETS proto-oncogene 2, transcription factor)
- C5l1 (complement C5 like 1)
- Foxo1 (forkhead box O1)
- Hes6 (hes family bHLH transcription factor 6)
- Slc34a2 (solute carrier family 34 member 2)
- Rcn2 (reticulocalbin 2)
- Srxn1 (sulfiredoxin 1)
- Sds (serine dehydratase)
- Tmem176a (transmembrane protein 176A)
- Ifit2 (interferon-induced protein with tetratricopeptide repeats 2)
- Fem1c (fem-1 homolog C)
- Klf9 (KLF transcription factor 9)
- Pklr (pyruvate kinase L/R)
- Gck (glucokinase)
- Cpb1 (carboxypeptidase B1)
- Acaca (acetyl-CoA carboxylase alpha)
- Sult2b1 (sulfotransferase family 2B member 1)
- Gfm1 (G elongation factor, mitochondrial 1)
- Ccdc66 (coiled-coil domain containing 66)
- Nipal2 (NIPA-like domain containing 2)
- Efna1 (ephrin A1)
- Tle1 (TLE family member 1, transcriptional corepressor)
- Popdc2 (popeye domain cAMP effector 2)
- Scd (stearoyl-CoA desaturase)
- Ilf3 (interleukin enhancer binding factor 3)
- Cnksr3 (Cnksr family member 3)
- Lpin1 (lipin 1)
- Zfp354a (zinc finger protein 354A)
- Ddhd1 (DDHD domain containing 1)
- Tnfaip8l1 (TNF alpha induced protein 8 like 1)
- Me1 (malic enzyme 1)
- Sparcl1 (SPARC like 1)
- Albfm1 (albumin superfamily member 1)
- Lurap1l (leucine rich adaptor protein 1-like)
- LOC100912167 (uncharacterized LOC100912167)
- Procr (protein C receptor)
- Osbpl11 (oxysterol binding protein-like 11)
- Cryz (crystallin zeta)
- Dph5 (diphthamide biosynthesis 5)
- Tstd3 (thiosulfate sulfurtransferase like domain containing 3)
- Acly (ATP citrate lyase)
- Pxmp4 (peroxisomal membrane protein 4)
- LOC100912202 (uncharacterized LOC100912202)
- Trub1 (TruB pseudouridine synthase family member 1)
- Foxo3 (forkhead box O3)
- Nuf2 (NUF2 component of NDC80 kinetochore complex)
- Fabp5 (fatty acid binding protein 5)
- Washc4 (WASH complex subunit 4)
- Ankrd33b (ankyrin repeat domain 33B)
- Apol9a (apolipoprotein L9a)
- Utp25 (UTP25 small subunit processome component)
- Irs3 (insulin receptor substrate 3)
- Clca2 (chloride channel accessory 2)
- Kif22 (kinesin family member 22)
- Sh3glb1 (SH3 domain -containing GRB2-like endophilin B1)
- Mrps27 (mitochondrial ribosomal protein S27)
- Cyp2d4 (cytochrome P450, family 2, subfamily d, polypeptide 4)
- Ahctf1 (AT hook containing transcription factor 1)
- Tcaim (T cell activation inhibitor, mitochondrial)
- Zfp189 (zinc finger protein 189)
- Aurka (aurora kinase A)
- Cds2 (CDP-diacylglycerol synthase 2)
- Dock11 (dedicator of cytokinesis 11)
- Cav2 (caveolin 2)
- Pnpla3 (patatin like domain 3, 1-acylglycerol-3-phosphate O-acyltransferase)
- Nrip1 (nuclear receptor interacting protein 1)
- Letm1 (leucine zipper and EF-hand containing transmembrane protein 1)
- Stac3 (SH3 and cysteine rich domain 3)
- Cdkn1a (cyclin-dependent kinase inhibitor 1A)
- Klf13 (KLF transcription factor 13)
- Adra2b (adrenoceptor alpha 2B)
- Gpr146 (G protein-coupled receptor 146)
- Mcm6 (minichromosome maintenance complex component 6)
- Apol7a (apolipoprotein L7A)
- Slc25a10 (solute carrier family 25 member 10)
- Otub2 (OTU deubiquitinase, ubiquitin aldehyde binding 2)
- Pspc1 (paraspeckle component 1)
- Ip6k2 (inositol hexakisphosphate kinase 2)
- Fmo1 (flavin containing dimethylaniline monoxygenase 1)
- Ramac (RNA guanine-7 methyltransferase activating subunit)
- Zfp90 (zinc finger protein 90)
- Nfe2l2 (NFE2 like bZIP transcription factor 2)
- Fads2 (fatty acid desaturase 2)
- Hes1 (hes family bHLH transcription factor 1)
- Lmnb1 (lamin B1)
